Organism: Homo sapiens
Source: Harmonizome dataset Tahoe Therapeutics Tahoe 100M Perturbation Atlas
Set type: drug perturbation
Association: gene-drug perturbation associations by differential expression of gene following drug perturbation
Measurement: gene expression by RNA-seq

Increased expression (100):
ERO1A, MT2A, VIM, SAMD4A, IGFBP3, PITPNC1, PYGL, DOCK4, GAPDH, FMNL2, S100A6, PDE4D, PLOD2, SIPA1L1, DOCK5, NDRG1, FNDC3B, ARIH1, BIRC6, TRIO, SVIL, EGFR, FLNB, GBE1, THSD4,
STAT3, MACF1, RICTOR, CMIP, TPD52, FAM107B, ERBIN, SERPINE2, SLC2A3, WAC, STC1, EIF1, AKAP13, MAP3K5, PTPRJ, GPRC5A, CRIM1, ARHGEF28, HLA-B, HSP90B1, ROBO2, RERE, MTHFD1L, EXT1, ITGA2,
HLA-A, SHANK2, SOD2, PARD3, RUNX1, SBF2, UBASH3B, RBPJ, MLLT10, TTC28, RPLP0, NEBL, ITCH, SLMAP, ARID1B, CUX1, KDM3A, AGAP1, KTN1, MAP3K20, CSGALNACT1, RPS8, LDHA, ZMYND8, HLA-E,
ALCAM, CALM1, ELL2, MGAT5, LANCL1, MAML3, ASAP1, COPA, FOS, BCAR3, NEK7, OSMR, ARHGAP26, PPFIBP1, EHBP1, PTPRM, SUPT3H, ZEB1, SMAD3, NPEPPS, USP34, DHRSX, COXFA4L3, HMGA2, APP

Decreased expression (100):
HSP90AA1 TMSB10 TXNRD1 PM20D1 EGR1 RPS21 TFPI2 HNRNPA2B1 FTH1 RPS19 RPL19 RPLP1 RPL23 CYP1B1 SLC38A2 PTMA ITGB1 MKI67 CENPF RPL36 NQO1 ATP5F1E RTN4 PKM HSPA8
IGF2 EEF2 RPLP2 KLF6 WDR43 PFDN2 PFN1 ERRFI1 AP2B1 FGB CCT5 RPS23 SCD RPL28 EEF1G TM4SF1 PPP3CA FTL YBX3 ATP5F1B RPS5 SLC38A1 RPS29 NR4A2 RPL18
RPS15 PAPOLA POTEF SLC7A11 HSPD1 RPL35A RPS17 SPRED2 HMGB1 GARS1 EIF4A1 RPS27A CALM2 VMP1 HNRNPU OAZ1 EIF5B PDLIM5 YBX1 TPI1 FUS EIF3A RPS20 AREG NFE2L2
DEK MYH9 PDIA3 LRPPRC SFTPA2 HSP90AB1 NNMT IGF1R AGO2 ACACA CANX TPM4 RPL8 SPAG9 RPL3 PLS3 PSMD14 RPS11 PARK7 PSMD7 DDX56 TDP2 RPL32 ZFP91 HNRNPH1

Gene set: Saquinavir_NCI-H2030
Saquinavir perturbation in NCI-H2030 cell line (Tahoe Therapeutics)
